Organism: Homo sapiens
Source: Harmonizome dataset Tahoe Therapeutics Tahoe 100M Perturbation Atlas
Set type: drug perturbation
Association: gene-drug perturbation associations by differential expression of gene following drug perturbation
Measurement: gene expression by RNA-seq

Increased expression (100):
PABPC1, ATP13A3, FNDC3B, NPM1, ARRDC3, HSP90AB1, ZNF292, NAMPT, TFG, SOD2, SLC39A14, RASA2, TNIP1, IL6ST, SPAG9, HSP90AA1, ZFAND3, ADAM17, FXR1, HIVEP2, YWHAQ, TRIO, HNRNPA1, PPP2R2A, MRTFA,
UBA6, USP3, ACSL3, ADAM9, QKI, PDIA6, RNF145, TSC22D2, YBX1, ALCAM, TRAM1, RYBP, PRKDC, FTH1, ICAM1, CTNNB1, CCNL1, CADM1, PKM, ACTR3, MIER1, AZIN1, HELZ, CXCL3, CSF1,
EEF2, RBPJ, POTEF, UGCG, TBL1XR1, RLF, PCBP2, P4HA1, EPS8, PERP, CAPZA2, RYK, HERPUD1, KDM6A, EDIL3, HNRNPDL, DSTN, CDH2, MSN, EEF1A1, GLS2, ROBO1, CXCL8, AXL, NFKBIZ,
SMAD3, PARP8, YWHAG, SQLE, NFKB1, LRRFIP2, HSPD1, KMT2E, DYRK1A, PSME4, FOXJ3, ECT2, TNFAIP3, CLIC4, UAP1, SCARB2, HNRNPR, XPO1, NCKAP1, MTF2, SPARC, CTNNA1, NUP58, ANLN, FOSL1

Decreased expression (100):
IGFBP3, VIM, TIMP3, COL1A1, FN1, COL6A3, NDRG1, CDH13, LOXL2, TGFBI, PSD3, COL1A2, COL5A1, TMSB10, ZBTB20, HSP90B1, FBN1, STC1, HSPA5, IER3, EXT1, GLIS3, ASPH, TMEM158, GAPDH,
HLA-B, F3, PLOD2, CAVIN1, RRBP1, LIMS1, GBE1, NKAIN3, TPM4, NAV1, AHNAK, TRPS1, TM4SF1, HMGA2, COL6A2, DPYD, JARID2, ST3GAL1, P4HA2, CLMP, SEMA5A, OSMR, TPT1, DCBLD2, GOLGB1,
KCNMA1, LRRFIP1, COL7A1, ADAMTS6, ACTG1, LOX, CD44, ERRFI1, RPL35A, ITPR1, SLC5A3, MARCKS, EIF1, CMIP, FTL, DOCK5, SDC2, RUNX1, AGAP1, PDE10A, IFI6, ITGA2, LMAN1, TTC3, GNB1,
TFPI, FKBP10, MAGI2, OXR1, PDE3A, COL6A1, RABGEF1, NRP1, MT2A, VCL, PRELID2, ARL4C, S100A6, RPS8, CUX1, GNAS, HM13, MTDH, SERPINE2, LTBP1, CALR, EGFR, CTSB, ABI3BP, ARHGAP22

Set: Hesperidin_HS-578T
Hesperidin perturbation in HS-578T cell line (Tahoe Therapeutics)
